Gene list: SMAD2
Organism: Homo sapiens
Source: Harmonizome dataset CM4AI KOLF21J CRISPRi Gene Perturbation Atlas
Set type: gene perturbation
Association: gene-gene perturbation associations by differential expression of gene A following perturbation of gene B
Measurement: gene expression by RNA-seq
SMAD family member 2. The protein encoded by this gene belongs to the SMAD, a family of proteins similar to the gene products of the Drosophila gene 'mothers against decapentaplegic' (Mad) and the C. elegans gene Sma. SMAD proteins are signal transducers and transcriptional modulators that mediate multiple signaling pathways. This protein mediates the signal of the transforming growth factor (TGF)-beta, and thus regulates multiple cellular processes, such as cell proliferation, apoptosis, and differentiation. This protein is recruited to the TGF-beta receptors through its interaction with the SMAD anchor for receptor activation (SARA) protein. In response to TGF-beta signal, this protein is phosphorylated by the TGF-beta receptors. The phosphorylation induces the dissociation of this protein with SARA and the association with the family member SMAD4. The association with SMAD4 is important for the translocation of this protein into the nucleus, where it binds to target promoters and forms a transcription repressor complex with other cofactors. This protein can also be phosphorylated by activin type 1 receptor kinase, and mediates the signal from the activin. Alternatively spliced transcript variants have been observed for this gene. [provided by RefSeq, May 2012] (NCBI Entrez Gene Database, 4087)

Increased expression (252):
TMCO2, NKAPL, SLC6A2, CARD16, PI16, MC4R, CELF6, IL22RA1, TMEM176B, TEX13A, PDIA2, PCDHB7, NYAP2, INHBB, VIT, PCDHB11, DMP1, PRB4, GABRB2, CD300LG, KLF17, KLHL35, OR5P3, TMPRSS11A, IFNA2,
TM4SF5, SSTR1, HORMAD1, MLN, HAS1, PTGER1, C1orf146, UBA7, RGPD3, NPIPA3, ICOS, OR51T1, OXT, ATOH8, OR12D2, PECAM1, PGBDF, NCF4, CRISP1, SIRPB1, AADACL4, MUC5B, CSTL1, ASB12, SLC30A4,
NEU4, GPR22, BMP5, GOLGA7B, LOC124905976, CCN5, GASK1B, LHFPL6, GUCY1A1, TMEM275, SELE, ARX, ZAR1, GPR31, MYH6, SLC2A5, CCDC198, LARGE1, SPMIP7, EPCIP, TBC1D3I, RNF228, NHERF4, SERTM2, H2AC19,
SHOC1, SPDYE9, SPATA46, RTL9, SLC25A2, CYLC1, ASB4, IL1RN, LRRC3C, SAA1, C7orf57, PABPC3, S100G, CCR4, KCNT1, SLC9A3, SH3TC1, AWAT1, FMR1NB, GDF9, SPATA25, ATP4B, DYNLRB2, HTR3C, GATA1,
GATA2, GATA4, CLEC6A, SLC22A8, MS4A5, DLK2, TLR7, NKX6-3, NOBOX, EDN2, C18orf63, ADGRA1, DEFB107B, NOX1, NR5A1, C2orf66, PGR, AKR7A3, LRRC46, LY6G6D, SMYD1, KCNC2, GSC2, LRRC25, PENK,
PCDHGB5, MOS, CALHM1, GSTA2, ISL2, TEX19, SLC22A24, SAMD9, KLK15, C20orf144, LRRC15, MUC7, SAMD5, URAD, C22orf42, SLC36A3, AICDA, ZC3H11D, MAMLD1, MAB21L3, GABRR1, MAGEE2, ZNF735, LENEP, FZD1,
CPN2, PARP15, MYCN, HRG, HTR4, SLC34A3, CD34, OR14A2, ANKRD30A, EIF4E1B, TEX26, MS4A12, AOC1, LAMB3, CCDC87, SLC51B, DDX4, SLITRK2, FUT6, KCNA2, CYP4A22, GJB6, PPP1R27, ITPKA, RXRG,
TGM1, RAI2, RSPH4A, FBXO43, WDR91, DALRD3, ATP8A1, TBC1D15, CCNA2, MYO1B, KCNK2, PCGF5, GALR1, NPSR1, KAT7, PRKCA, HEBP1, DUSP12, SF3A3, FNDC3A, DLGAP1, SLC2A2, HSPB1, DHRS13, TACR1,
SH3GL3, PRTG, MSH5, SLC6A16, POLR2H, CDYL, ATF6B, FHIP1A, GNB4, ADISSP, STARD5, PPRC1, ARHGEF4, ARC, POLR3A, RGS17, MDGA2, CLBA1, CCBE1, IL20RA, C22orf15, SLIT2, TMEM132B, CBX6, USP3,
ALKAL2, PACRGL, TAC3, ZBTB17, NBPF20, ZC2HC1A, TSBP1, SLC16A10, DENND1C, PTPRG, GIN1, NAT9, WTIP, DAGLB, ZNF649, ENDOG, ATL2, MAPKBP1, TGFBR1, PRKACB, ZNF214, RPP14, EIF6, PADI3, RHOF,
CDK7, SHD

Decreased expression (142):
CCR9, SLITRK1, PARN, SLC16A8, MPP4, ING5, KCNK3, AMIGO1, TMPRSS6, HEY1, CD53, IDO2, BCL10, LOC105378220, SAA2, EMCN, FAM161B, PCDHGA11, PIWIL1, ATMIN, CD160, LEFTY2, CALD1, TAL2, AMDHD1,
GOLGA6L4, ACTA1, CA5A, DND1, GPR179, TEKTIP1, LGALS4, HMGB3, GSTT4, CPHXL, IHO1, HCRT, WSCD2, DDX47, HNF4A, COL19A1, BCO1, SLC22A17, CPA6, INTS12, IFIT5, ST14, TBL1XR1, SMAP2, THBS2,
EEFSEC, ZBTB14, TTC39C, DACT1, RAB27A, ABLIM1, LYPD3, STXBP4, MAP2K6, IFNGR2, ARHGAP19, PAM, PTPN9, DOCK1, SMAD2, MAP1B, PROKR1, RUMY3, BRICD5, MRPL53, GPC6, MGAT4C, INO80, CYTH2, BOLL,
PUS3, RAD23B, TFCP2, RAB11FIP3, CCDC57, NOL7, GAL3ST3, YY1, CPLANE2, AGXT2, OVGP1, CNTD1, CRACR2B, RYR2, IQSEC2, LEFTY1, TMSB10, NPAP1, TBX22, CCL25, SNX30, SPIN1, UPF3B, ECHDC1, CDC20,
GRAMD1C, TSTD2, MAPK9, FKBP10, BUB1, PAK1, TRMU, OXLD1, RCHY1, TPCN1, SYCP2L, SLC30A6, PRDM14, GPC4, DNAJC19, H3C12, HBS1L, ARPC1A, PIK3CA, CD276, FUOM, SNTG1, PLPPR5, CIAO2A, PPP1R21,
TMC4, ABCC10, GGH, RASGRF2, VDR, FNBP1L, HDAC2, PRKCI, ZCCHC17, NSMCE3, USP31, GADD45G, WIPF2, CSDC2, KLHL10, PGLYRP1, NUP214
